Gene set: CD83
Species: Homo sapiens
Database: Harmonizome dataset LINCS L1000 CMAP CRISPR Knockout Consensus Signatures
Description: CD83 molecule. The protein encoded by this gene is a single-pass type I membrane protein and member of the immunoglobulin superfamily of receptors. The encoded protein may be involved in the regulation of antigen presentation. A soluble form of this protein can bind to dendritic cells and inhibit their maturation. Three transcript variants encoding different isoforms have been found for this gene. [provided by RefSeq, Oct 2011] (NCBI Entrez Gene Database, 9308)
Link: https://ncbi.nlm.nih.gov/gene/9308
Set type: gene perturbation
Association: gene-gene associations by differential expression of gene A following perturbation of gene B
Measurement: gene expression by L1000 assay

Increased expression (249):
CXCL8, PI3, CLTB, LCN2, CXCL5, PITX3, KRT5, S100A9, CXCL1, XIC, TCN1, MT1X, S100A7, GABRP, FABP5, CXCL12, S100A8, KRT23, ANXA1, KRT14, FCGBP, ISG20, ATF3, IFI27, HSPB1,
MT1H, CRYAB, LTF, KLK10, MT1HL1, CRABP1, TRIM29, TIMM22, TM4SF1, SERPINB2, TNFAIP3, MT1F, S100A10, FABP7, CXCL3, RCAN1, BAMBI, CXCL14, PADI2, TUBB2A, MT1E, F3, S100P, BCL2A1, FGF1,
F2RL1, TFF1, CXCL6, ANXA2P2, CSTA, KRT6B, SERPINB1, CEMIP, PLAUR, MT1G, SRPX2, DOK5, IFITM1, IFITM2, BAX, CD59, PLS3, SERPINB5, AK4, CCN2, ADD3, SLPI, SMAGP, IFITM3, TNIP1,
IFIT3, OXTR, CRABP2, SRPX, RAB11FIP1, HSPA2, DKK1, SPRR3, RRAGD, HMOX1, TNFAIP6, P2RX5, PHLDA1, CXCL2, IER3, THBS2, HSPA1A, PNMA2, ADAMTS5, TUBB2B, SPINK4, IFIT1, CCL20, MAFF, SAT1,
SCGB2A2, SPRR1A, NRCAM, AOC1, ADM, RGS4, HTRA1, MVP, NEBL, CDKN1A, SPRR1B, KRT19, AKAP12, INHBA, DSG3, TPBG, TOX, CA12, FAR2, SERPINA3, ERAP2, LY6D, MT2A, S100A12, KRT6A,
PROM1, LGALS4, CHI3L2, MUC2, BAALC, MYBPC1, ABLIM1, LGALS13, TMEM176A, PDZK1IP1, PMP2, GOLT1B, EDN3, AREG, TNNT1, MMP3, BBOX1, RUNX1, ISG15, EMP1, CNTN1, ZIC1, MICB, GMDS, LCP1,
CDH2, LMCD1, ELOVL2, MMP9, SLC12A2, SGK1, MEN1, PPBP, KRT15, MMP7, IL32, LY96, CREB3L1, CTSD, MAB21L2, PMAIP1, ARID4A, CEACAM7, RHCG, DAXX, CLIC5, MAL, KLK6, FGFBP1, NDRG2,
CHI3L1, CRK, PPP1R15A, DEFB4A, GPX2, OPHN1, SPRR2B, CYBA, DPEP1, KLK7, ARHGEF6, DSP, SPRY2, IFRD2, TYRP1, PELI1, POSTN, GPM6B, IL1R2, MUC5AC, RUBCNL, LEFTY1, KLF6, FGFR4, IKBKE,
CA2, CHD7, KLF4, ASS1, ABHD5, IL17RB, CST1, ALOX5AP, UBE2L6, TPM4, CAPN3, POLR2I, NAMPT, MNAT1, RPP40, MARCKSL1, PPIF, SH3BGR, STC2, C3, PLEKHB1, ALCAM, FOS, ALDH7A1, DDX11,
RIPK2, SATB2, KLF2, LCK, CLEC2B, TAC1, OLFML2A, TSPO, SWAP70, ACTA2, GLDC, CRELD2, ECM1, SERPINA5, PLPBP, JUNB, BCL3, FMO1, COX6B1, PTHLH, HERC6, EFHD1, PLPPR4, TRIM16

Decreased expression (248):
RPS4Y1, KDM5D, EIF1AY, TGM2, COL4A5, DEGS1, KANK2, FAM13A, FIS1, SH3BGRL, PDGFC, NDNF, TBL1X, RERE, SLC6A8, CHKB, KCNK3, NVL, MAGED1, SFTPA2, TMSB15A, NEFH, DNAJA3, KIF20A, PPP3CA,
REEP1, RXRA, SSBP2, CXCL9, SLC37A4, COL4A6, SFTPB, CDS1, APLP2, PBX1, PRKCB, NUDT9, KLHDC2, ABCC4, SLBP, NELL2, HOXB2, PAFAH1B1, ARNT2, KLK2, GRB14, SFTPC, SLC3A1, ARHGEF12, ANKRD17,
LPCAT1, ABCB6, C7, DCLK1, GNA11, NXN, AMIGO2, MRTFB, TBC1D9, NBPF10, KIF14, SLIT2, JCHAIN, LMO3, AKR1B1, CLGN, PRKCZ, COL4A3, CPB1, HERPUD1, NACC2, SIDT2, EIF4G1, TNS1, LGR4,
ERBB3, ST6GAL1, RAB38, CHN1, TOP2A, PKD2, REV1, FBXO21, CELSR1, MAOA, NUMA1, RRAGA, HOPX, PLXNB2, PRUNE1, MYO5C, SC5D, ARG2, HOXA10, ADO, TMX4, PCP4, NCAPD3, EDRF1, FUCA1,
SLC7A8, NPY, DNMT1, TNFSF13B, HOXB6, ATMIN, REC8, NBEA, SMARCA4, FBLN1, SETBP1, MPZL2, ACP3, SMARCC2, SPEN, PIAS3, CD40, TMEM106C, ADGRF5, PRDX2, CDC42EP3, SFTPD, TOX3, PLCB3, NAA15,
PAEP, SRSF1, PLA1A, PTPN13, TIMELESS, MICU2, EIF2AK2, RPL10, RAB20, HLA-DPA1, CADM1, RASL12, CCL19, CTBP2, WWC3, TPSAB1, TRRAP, ESPL1, DDX3Y, UBR4, BBS1, FOXF1, HMG20B, PI4KA, AKT1,
SCUBE2, TTC3, NPC1, HMGN5, UPF3A, RTN1, SETDB1, SEPHS1, PXN, ELP1, KIF18B, LUC7L3, DGS2, FCER2, WDFY3, HNRNPR, INPP5A, SEC24D, SGMS1, IDH1, NPTX2, MRPL9, CTSH, G3BP2, TMEM165,
WDR7, LAMA5, CDC42BPB, USP9Y, SLC25A6, GCLC, C4BPA, MRPL12, PNN, CIT, MAT2A, MYH10, PRKAR1A, FOCAD, ANKS1A, BCLAF1, AGR2, SNRNP200, AOC3, NELL1, DOCK9, CDK19, HYOU1, PER3, BAD,
HELLS, RALGAPA1, ACACA, HMGB3, LDOC1, HCRT, BCHE, PHKA2, PHACTR2, FXYD6, TMEM106B, CHN2, FAM120A, KLK3, PTGIS, ZMIZ1, CLK2, ENPP2, FOLH1B, AFF1, AKR7A2, FUBP1, ARID1A, THAP9-AS1, ZBED1,
PLN, MYH11, HMGB1, GET1, PCGF3, GZMA, SLC24A3, RBM26, ALDH1A2, SEC23A, DAPK1, RUFY3, OAZ3, ZNF318, BRCA1, CENPF, SKP2, HMGXB4, HGSNAT, IDO1, FAM193A, FBXL5, LBR
